# Cell-essential genes in SNU-398

Organism: Homo sapiens
Source: BioGRID ORCS
Library: Avana (CRISPRn, knockout, Cas9)
Format: Pool, negative selection
Genes scored: 17670
Analysis: CERES
Hit criterion: Score.2 (FDR) < 0.05
Study: Meyers RM (2017), PMID 29083409

To identify gene hits at an FDR < 0.05, ORCS estimated FDRs for the CERES Avana dataset using customized gold-standard positive and negative sets of genes. The custom positive set included genes essential in at least 90% of cell lines in both the CERES Avana dataset (PMID:29083409) and the 10 lines included in Bertomeu et al. (PMID:29038160). The custom negative set included genes essential in zero cell lines from one of the two datasets and in <=10% of the other dataset.

Hits (2022):
POLR2J, TBC1D3C, RPL12, AIRIM, RAN, TXNL4A, PSMB3, DBR1, EEF2, POLR2L, DONSON, CDC123, CHAF1B, SS18L2, FAU, SMU1, PAFAH1B1, SPC24, SNRPD1, PSMB5, SARS1, WDR82, SF3A1, POLR3H, GINS2,
MYC, RFC2, SNRPF, MARS2, DPAGT1, H3C15, ETF1, RPL23, RPL4, HNRNPK, DHX37, THAP1, DDX56, SOD1, KPNB1, SRSF2, ANKLE2, POLR1C, MED30, FARSB, XAB2, BUD31, RPL37, MAK16, TAMM41,
PFDN2, UTP4, PSMD7, PSMA6, CDC45, ANAPC11, PSMB6, SNRPA1, BUB3, DNAJC17, LUC7L3, SCAP, ESPL1, PHF5A, CIAO3, CRCP, RPS20, MMS22L, RACK1, POLR3A, YARS2, NCBP2, AARS1, EIF2S1, POP5,
YARS1, PSMA3, DDB1, POLR2E, CDCA8, HSPE1, ZMAT2, SNRPB, CDC16, WEE1, SF3B5, TRMT112, LSM2, SNRNP200, COPS6, RPS13, NIP7, POLR2I, VCP, RPL27, KIF11, CCT3, ZNHIT2, CDK7, PSMA1,
POLD3, PPWD1, RNGTT, PSMD14, PRELID1, SNU13, PRPF19, RPS11, NUDT21, RPP21, RUVBL1, PRPF8, MAD2L2, PUF60, MRPL21, AFG2B, ATP6V1B2, CDC5L, LONP1, NELFB, RFC3, PRPF31, TXN, ELP5, WDR18,
SRSF3, CDC23, RPS29, DYNLRB1, TIMELESS, SNRNP25, POLR3K, RPL11, SNRPE, VPS25, NARS1, UTP15, QARS1, PLK1, RPLP0, TARS1, RPL10A, ATP6V0C, RRM2, GPN3, CIAO1, INTS9, CDK1, POLR2D, MRPL33,
RRM1, RAD9A, TIMM10, MRPL57, CDC27, INTS11, TUBB, ORC6, GUK1, INTS3, MED8, PDRG1, GEMIN5, XRCC6, DDX49, RPL19, FOXD4, RPL8, GPN2, NUP43, RPL14, HSPA9, RPL18, SF1, MIS18A,
AURKB, SBDS, COPB1, PRMT1, TSR1, LTO1, ATP6V1A, SSU72, SNRPD2, CPSF4, TOP2A, CDAN1, RPL9, URB1, SAP30BP, WBP11, RPL24, CHMP2A, CDK9, NFS1, CENPW, CHMP6, NMT1, SF3A2, FBL,
RPL32, PMPCB, CCNA2, PSMA2, WDR74, RPAIN, HAUS1, SDE2, GSPT1, SNAPC2, CTCF, TRIAP1, TINF2, UBTF, RPS9, RACGAP1, MED11, MED1, NCAPG, COPS5, CLNS1A, PMPCA, GRPEL1, EIF3G, UBL5,
SPOUT1, ELP6, PCNA, DUT, MCM7, BRF2, WDR55, PELP1, LYRM4, RCC1, ARL2, SFPQ, MRPS11, YJU2, LRR1, CCT4, RPS8, SMC2, ALG11, SNAPC3, ACTR1A, NOP58, CPSF1, DDX55, GPN1,
ALG2, DYNC1I2, METTL16, ATP6V1F, EXOSC8, NCAPD3, RUVBL2, MTOR, CARS1, EIF4A1, PSMG4, SRSF7, RNPC3, TBC1D3H, POLR2A, NOP2, TOMM22, HAUS5, NUS1, CFAP298, OSGEP, SAE1, GTF2B, GINS1, SF3B4,
DARS1, KIF18A, RPLP2, NEDD1, RSL24D1, TBCB, KARS1, RRS1, IARS2, MDN1, PSMA7, PSMD4, PSMD6, THOC7, TUT1, SNAPC1, SUPT6H, POLR1A, NIFK, COPB2, TAF6, MTPAP, POLR2C, SNAPC5, WDR43,
PRPF6, MCM5, CSNK2B, TCP1, LSM7, SNRNP70, RMP64, U2AF2, RBM8A, ARMC7, HYOU1, NEDD8, DDX41, PAM16, TONSL, MTBP, XPO1, NUP85, MRPL10, YKT6, SMG1, RPS6, NDC80, SRP14, PSMD3,
SOD2, RBBP5, RNMT, RPL17, CHERP, HARS2, MCM2, UBE2M, HSPA5, EIF3A, EIF3CL, HNRNPH1, CDC20, COX7C, PPP2R1A, PSMA5, SNW1, DHX8, RBM22, MRPS34, GTF3A, PHB1, ATP2A2, PES1, PCBP2,
BIRC5, PWP2, POLE2, SNRNP35, RPA1, MRPL32, PRPF38B, RPA3, TUBGCP2, EARS2, DHDDS, MRPL39, CKAP5, PSMB4, IARS1, ZNF574, DPH3, ST20-MTHFS, ATP6V0B, EIF6, SLU7, ISCU, CDC37, MRPL4, DHX33,
TUBG1, GGPS1, RPL3, DAD1, MED22, LRPPRC, RFC5, USP5, SMN2, NDUFS5, FCF1, CHEK1, TRAPPC3, ILF3, WDR12, RRP12, NMD3, TRAPPC8, WDR5, SF3B3, ZNF830, TRNT1, UTP20, RABGGTA, PPP1R8,
COPA, BUD23, DDX54, PFDN6, ACTL6A, ROMO1, CDC6, SEC61A1, NCBP1, TOMM40, PMF1, DNM2, PSMG3, ANAPC4, NOL10, RPS19, DDX47, DCTN5, MRPL43, CENATAC, MCM4, AP2S1, FDXR, ALDOA, RNF168,
DCTN6, RPS12, ZBTB11, POLR2B, TRRAP, ELP1, MIS18BP1, PPP2CA, EIF1AD, TRAPPC1, MRPS24, NDUFA8, MRPS6, NAA50, ELL, CYCS, RPL7, GTPBP4, PELO, MRTO4, POLD2, POLR2K, RPL18A, NSF, ECT2,
LSM8, PAK1IP1, UBE2I, PRPF38A, DYNC1H1, SAP18, PSMA4, TNPO3, IMP4, PPP1R2, RBM39, NUBP2, NOC4L, TXNRD1, CNOT3, GINS4, LETM1, MTREX, RPS28, GTF2E1, ERH, DNM1L, FARS2, RPAP1, MRPL41,
SRBD1, MARS1, NLE1, HINFP, RPS16, MFAP1, TPX2, NOL6, BUB1B, U2AF1, AURKA, NUP93, POLG, PLK4, CHAF1A, PPP4C, SEC13, XRCC3, CCNH, CHCHD4, FNTB, PPAN, RAE1, NCAPH2, GTF2A2,
RPS15A, EIF2B2, NACA, SHQ1, CENPN, MRPS23, OIP5, MRPL15, AQP7, RIOK2, PABPC1, EXOSC6, NDUFB4, MASTL, MSTO1, MRPS12, RSL1D1, GPS1, CENPK, RFT1, ANAPC2, RAD21, AFG3L2, SYF2, NOP56,
DDX10, MCL1, EIF3E, SYS1, XRN2, SBNO1, DDX42, RPS2, UBE2N, PSMC3, POLR2F, RPS17, RRP7A, PRELID3B, UQCRC2, ATP6V1G1, ZPR1, CLP1, TARS2, IMP3, SMG6, EIF3D, DHPS, NCAPG2, NSA2,
CHD4, ZMAT5, TFB2M, CSTF1, PRORP, U2SURP, ECD, CDIPT, TARDBP, TAF1C, TBCA, DCLRE1B, WDR77, RPL27A, KRABD5, ZNF207, IK, POLRMT, NPLOC4, SON, EIF3I, MCM3AP, EXOSC4, GEMIN6, PKM,
GTF3C6, RBM14, NXT1, NRF1, CDC7, SUPV3L1, POLR3B, RPS3, URI1, SASS6, PPIL4, TTC27, USP36, ISY1, FXN, CPSF2, SRSF11, THOC1, MRPL18, COQ4, KANSL3, VARS1, RARS2, MRM2, RBM25,
UFD1, MRPL36, RPL5, GARS1, CACTIN, NUTF2, NDUFB6, PSMB2, RRN3, PHB2, MRPL12, BRIX1, CCAR1, THG1L, KIF23, PLA2G10, EIF3H, SACM1L, SEPSECS, PTPMT1, DTL, NUF2, ESF1, RPP40, HNRNPC,
RTCB, CCT2, RPAP2, RBM28, MRPL17, DHX15, HARS1, RABGGTB, RPN1, RPS25, ELOB, SNRPD3, BANF1, INTS4, WDR75, TTI2, EIF5A, NOC3L, CMTR1, CNIH4, POLR2G, SPC25, CDCA5, PRC1, TFAM,
LSG1, GET1, DTYMK, AARS2, PTCD3, BYSL, BORA, ALG1, MRPS21, PCF11, GET3, SNRPC, LSM3, POLR1E, PDAP1, MRPS14, COA7, ATP5ME, H2AZ1, RPL7A, PSMC2, MNAT1, NOB1, PPP1R11, NAE1,
POLR1B, TANGO6, RBBP8, NELFA, CSE1L, EIF3B, NDUFA6, SF3B2, PAXBP1, SNRPG, CTU2, TIMM13, POLR3F, ZNF492, RBBP6, C1QBP, CWC22, ELP3, POLE, WARS1, UQCRFS1, RPS3A, HIRA, PRIM1, CHMP4B,
SNIP1, LSM6, POLR1H, PCBP1, RCC1L, KAT8, SLC7A6OS, NOP10, NUP88, NOTCH2NLA, COPS4, MRPL55, IPO13, GNB1L, TEX10, TICRR, PARS2, SMC4, CDT1, DMAP1, DDX11, SNAP23, NXF1, COPS3, SSRP1,
FAM86B1, INTS5, ANKRD20A2P, SEM1, MCM3, NAA15, EEF1G, RPL37A, RPL31, COX17, PPA1, RAD51D, H2BC11, AFG2A, NFYC, GNL2, COPE, FARSA, NPIPA1, PSMC6, ELAC2, RPS14, RPL36, PRMT5, DOHH,
UBE2L3, OGDH, RNPS1, RBBP4, MEPCE, PNKP, HSPD1, RBM17, CIAO2B, SUPT5H, USPL1, RPL35, PSMD2, PSMD13, PSMD11, CCNB1, UBA2, TIMM44, HDAC3, MRPL28, TWNK, NUP133, PPA2, MCM6, ERCC2,
KRI1, UTP3, SMC3, POLD1, PFN1, METTL17, YJU2B, CLTC, CENPA, SEH1L, MED17, BARD1, CYC1, EIF4G2, RPL13, MED26, AP2M1, GAPDH, TRA2B, CAPZB, EEF1A1, ATP5F1E, TMED7, COPS8, TPI1,
MARCHF5, QRSL1, BCLAF1, TAF5, TRAPPC5, KRR1, RBM19, BRD4, SMG7, SF3B1, NOP16, MYBBP1A, CTNNB1, ANAPC15, MRPL16, VPS51, EIF3M, TELO2, ATP5F1B, EIF2B1, PSMC5, MRPL49, MRPL38, CUL1, DDOST,
RPS27A, HNRNPM, EIF4A3, ZNF559, GRWD1, BCS1L, SLC39A7, MMS19, MAGOH, MRPL53, EIF5, ANAPC5, DNAJA3, ABCF1, NDUFS8, TAF7, PRPF4, MTG2, EEFSEC, VIRMA, NDOR1, INTS1, CTNNBL1, RPS24, NSMCE3,
MRPS22, TOMM20, MED9, EFTUD2, CRNKL1, TIMM17A, HAUS6, POLG2, TERF2, WDHD1, MRGBP, CHORDC1, RPL23A, RPA2, POLR3C, KDM8, MPHOSPH10, CHCHD1, RPL6, SRRM1, BDP1, TPT1, MRPS16, URM1, SMG5,
RTTN, INCENP, SARS2, CS, POLR1F, VHL, TTF2, WDR73, MRPL14, NBPF11, CNOT1, RRP1, TBL3, WDR70, RPL38, PDCD2, TOPBP1, COG3, NAT10, SETD1A, EIF3F, DCTN3, POLR2H, ACTR2, SNF8,
EXOSC7, TOP3A, EPRS1, PI4KA, BMS1, ISCA2, SRSF1, PSMD1, NDUFAF3, SNRNP27, MRPS18A, PCID2, FEN1, COX6C, SKA3, RAD51C, SART3, PDCD11, HEATR1, RBAK-RBAKDN, TRAPPC4, GLE1, BANP, EEF2KMT, EP400,
TIMM29, LARS2, HAUS8, POLR3E, SYMPK, GLRX5, NUP205, IPO7, UQCRB, YTHDC1, CENPT, EIF2B3, BRF1, CFAP20, RPL26, NDUFC2, NDUFA11, VARS2, RANGAP1, DNAAF10, TBCC, NOP14, METTL1, ZNHIT3, POT1,
HEMK2, TSEN2, SPATA31A6, RPLP1, VPS28, TTI1, SRP54, MRPL23, TERF1, NOL9, TRMT10C, MED6, RAD51, DARS2, BRCA2, CEP43, CCDC86, CLASRP, SMC5, WDR3, CDK4, YBX1, SDHD, ALG14, CTDP1,
INTS7, PPP1R10, NHLRC2, ATR, SURF6, UBR4, NRDE2, FECH, METTL14, TMA16, RGPD6, GFM1, KIN, HMBS, TRAPPC11, NDUFA2, TEN1, MIPEP, KTI12, MICOS10, ARGLU1, PGD, CCT5, SRP72, PPP1R15B,
NDE1, ATP5F1D, NDUFB8, H2AC20, SERBP1, MRPS31, PFDN1, FBXO5, EXOSC3, TSPYL5, LINC03124, GEMIN4, UQCRC1, AHCTF1, UQCRH, PABPN1, SRFBP1, TRAIP, PDCD6IP, CDC40, NDUFB10, POLA2, MRPS28, DHX16, BOP1,
SPCS2, RPS15, ATP6V1E1, ATP5F1C, THOC5, EXOSC5, TAF10, NVL, USE1, NOP9, NAPA, SNRPB2, PPIH, ARIH1, MRPS26, POTEG, FMC1-LUC7L2, EXOSC10, PPP6C, ACTR6, CRLS1, NDUFS2, SNUPN, ABCE1, UFM1,
UBA3, TPR, DDX23, PWP1, STX5, TFIP11, MRPL27, H3C13, SRRT, CXXC1, NUDC, WDR4, FIP1L1, SGO1, HJURP, NDUFAB1, PRPF3, PSMC4, SRSF10, SENP6, EIF2B4, CHMP5, SLC25A3, DDX24, 729574,
UTP23, DNAJC11, PDE4DIP, GNL3, ZNG1B, ZC3H18, LSM4, MAU2, SGF29, RPS18, RPF2, PAF1, XRCC2, ESS2, ATP5MF, CHMP3, HYPK, LENG8, HAMP, PPP1R7, ISG20L2, RPL34, VPS18, DDX59, DDX51,
SLC25A26, CEP192, AK6, GJA3, RPTOR, GATC, TOE1, EXOC4, MRPS25, GTF3C1, PPP1R12A, DPH6, PSMG2, MFN2, SSBP1, GGTLC2, MIS12, PRODH, VMA12, SUGP1, DHX36, TTC4, CCNK, H2AX, HNRNPL,
TMEM258, NUDCD3, CCDC174, NDUFV2, EBNA1BP2, CIAPIN1, FASTKD5, CENPH, KAT5, ATRIP, RTF2, NPAT, DCTN2, PSMG1, RBM48, PGS1, RFC4, MRPL3, CEBPZ, UPF2, CMPK1, NSMCE1, GOT2, CDK2, CHCHD2,
TXNDC17, SART1, MRPL50, UROD, UTP18, MRPS27, ACIN1, NUP107, EIF4E, MRPL1, PTCD1, NBPF3, NHP2, PRRC2A, ILF2, RPP14, SNRNP40, LIG1, AATF, DDX27, DNAJC9, PKMYT1, MRPS5, RAD17, CDC42,
NDUFS7, EIF4G1, MRPL45, PSMB1, NUMA1, USP7, ACLY, RPL28, KDM2A, ERAL1, NUP62, NDUFAF1, DIS3, ANAPC13, BCL2L1, EWSR1, PPIA, MRPL20, IPO11, MAT2A, MED4, TIMM22, AAMP, RNF40, EIF2B5,
ANAPC1, CEP131, OR4F4, NOA1, FASTKD4, PALB2, COPZ1, ARFRP1, HSD17B12, GFER, ORC1, RNF4, TGS1, RIOK1, PRPF40A, KCMF1, POU5F1B, KLC2, PPIL2, RBMXL1, SREBF1, ATF4, NCAPD2, ARCN1, GPX4,
PPARGC1B, SEC16A, CARS2, TFB1M, VDAC2, HSCB, YRDC, MST1, MPV17L2, GRB2, TAF1B, PTPN23, TBCD, COX10, AQR, COX11, METTL3, NAF1, SRCAP, YEATS4, VPS41, PIK3C3, RPP30, NOP53, CDK11A,
NDUFAF8, POP1, CHMP1A, NRBP1, LSM5, RNF8, NSUN4, IBA57, RPUSD3, ABHD11, TUBGCP3, MRPS2, TSEN54, TIMMDC1, NAA25, DDX18, UPF1, ELP2, GTF2H4, VPS33A, CPOX, SSBP3, TAF8, MRPS10, ENO1,
RPS23, STN1, ERCC3, SNAPC4, ATP5F1A, TOP1, ACTR8, MED18, LSM12, GINS3, FOXRED1, NUP214, VMA22, GBF1, MOCS3, HLA-C, MRPL47, NUP54, VPS13D, HUS1, MBTPS1, MRPL46, ZEB2, EEF1B2, THAP11,
PLRG1, TUBGCP6, MRPL48, ACHE, YEATS2, BRAT1, MRPS18B, OR4N2, AHCY, CCND1, MED28, TAF5L, KRAS, NDUFA10, GRSF1, RCL1, INTS14, DNAJC8, LARS1, ZNF676, TUBGCP5, GSTT2B, TAF2, NUBP1, TUBE1,
TICAM2, MRPL34, NBAS, GOLGA6L1, REV3L, BUB1, LCMT1, THAP12, C9orf78, ZFP69B, RARS1, EXOSC2, SFSWAP, RPRD1B, ZNF254, LRRC37B, TXNL4B, THOC3, NDUFB3, YAE1, RRP15, RHOT2, EPN3, FDPS, ELOA3BP,
JAZF1, CENPE, NDUFB9, RPF1, PPIL1, NUDT4, PSMC1, OSTC, CHTF8, NDUFS1, HNRNPU, H2BC4, RPL17-C18orf32, PTPA, NOL8, PREB, URB2, SLC25A28, CCT6A, CHMP7, ZCRB1, HAUS4, ATXN7L3, NME6, GTF3C5,
NOL12, NDUFA9, PET117, EMC1, SDHB, SNRPA, STIL, CYP2A13, MRPS35, PPP2R3C, INPP5K, MANF, MYBL2, LRRC37A3, CDC73, UQCC1, ZNF407, CINP, CNN2, SPCS3, ADAT2, ZC3H8, SF3A3, RPE, TXN2,
EXOC3, GTF2H2C, FNTA, LAMTOR4, DDX5, SIN3A, SDHC, MRPS9, VMP1, GTF2E2, TUBA1C, LCE1C, DYNLL1, STRAP, RPL13A, SRF, EMC3, GOLGA8K, NR2C2AP, LIG3, ACTR10, ICE2, CCP110, ZNF317, CCT8,
DSN1, TUBGCP4, GOSR2, HSPE1-MOB4, MRPL13, NOPCHAP1, XRCC5, CPSF3, XRN1, TSFM, FNBP4, ABCG1, TIMCC, WDR83, CTU1, NOM1, ZNF763, ZNG1C, XRCC1, DENR, ACACA, GTF2A1, MED21, TTC1, MRPL51,
OXSM, SDHA, NOC2L, OLFML3, HSPA14, PRKRIP1, SUGT1, ARMC5, MRPS7, ACD, COX5B, RPS27, GMNN, COXFA4, HMGN2, ACAD9, LTV1, ZNF658, AHCYL1, RPN2, RUMY2, ADSL, RPS5, E4F1, NUP155,
CSTF3, PNN, EFL1, TIMM23, WDR48, LSM11, WARS2, ZNF236, SAMM50, RPL7L1, SLC1A5, SPDYE1, SLC25A10, MRPS30, PHAX, UQCR10, ST20, NDUFB7, COQ7, MED29, KCNA10, ZBTB35, MTRNR2L8, PITRM1, PYM1,
NUP98, MCAT, TSG101, KRTAP4-2, CDC26, SDHAF2, AGAP6, SEPHS2, CUL2, GABPB1, TOMM70, OR7A17, ATP5PO, RPL15, SCFD1, GTF3C2, INTS13, FGF10, SEC61G, NPEPPS, INS, NPIPA5, RNF20, ORC5, RBM42,
DDX20, NAA35, UBE2C, POLR3D, GTF2F2, ZNF468, COPG1, WDR46, STARD7, UTP11, TMEM127, ARF6, MRPL40, TEDC2, BRCA1, COA6, KLHL11, ARGFX, SRPRB, CYB5R4, ZCCHC9, MED7, NUP160, ZNF816-ZNF321P, CPAP,
ZNF284, OTOP1, COG4, PSME1, POLR1G, MED19, ATP5MG, PC, GTF2H3, RPAP3, DR1, INTS10, UQCRQ, MRPL54, AKIRIN2, TIMM9, RMI1, THOC6, SPRTN, DBF4, PSD4, DDTL, STRIP1, KRTAP5-7, GEMIN7,
AASDHPPT, LARP1, STX18, SRP68, CDK12, RPS7, MRPL2, GATAD2A, CHTOP, FTSJ3, IPO9, TBP, NUCB1, RPUSD4, CRIPTO, MECR, PYROXD1, TRMT5, TSEN34, CEP97, DDX19A, SARNP, PFDN5, WTAP, CCDC59,
CWC25, ZSCAN20, CPSF6, CTR9, COX19, ZBTB17, EMC7, MED10, SEC63, PRAMEF17, STIMATE-MUSTN1, PRAMEF6, COX5A, FAM25G, NPIPB6, ATOX1, ALYREF, NBPF15, RTEL1, GABPA, TUBB8, USP37, KIF20A, ATL2, TLN1,
YY1, ARHGAP23, CFDP1, ATP6V1H, SUPT16H, ATP1A1, CENPP, PPIE, GTPBP10, MAD2L1, USP10, ATP5PF, WDR7, MTRF1L, FOXD4L6, PSTK, DPH1, CCDC9, OVGP1, PSMB7, CWF19L2, AURKAIP1, RCOR1, H2AC18, NPB,
H2AC12, CPAMD8, TBC1D3B, XPO5, NDUFS3, CRAMP1, NDC1, DNLZ, DDX28, MRM3, SPDL1, H2BC14, SCO1, STAT5A, ANKRD49, MRPL58, EIF4B, MTG1, MVD, NDUFB2, TAF3, H2BC6, MCMBP, VPS72, FAF2,
TEFM, EP300, ARRB1, ERVW-1, GTF3C4, TRIM49C, COG2, CAP1, RPSA, GPR61, DRG1, INTS2, DAP3, SCAF4, POP4, KRTAP4-7, CCDC74B, TMSB10, TMEM184A, IFITM3, BPTF, SMNDC1, PPP1CB, MRPS18C, STON1-GTF2A1L,
UFL1, POP7, SLC4A5, TGIF2-RAB5IF, KANSL1, MRPL35, PRPF18, TNNT2, ALG1L1P, PNPT1, TADA1, IRX3, RTF1, TEDC1, ZNHIT1, FAM32A, GADD45GIP1, ASF1A, PABIR1, TTK, GIGYF1, MIMS1, WNK1, TADA3, EXOC1,
PHF12, MVK, DNAJA1, GTF2H1, ABT1, MZT1, KCND3, PRKRA, ZNF382, PHKG1, KRT6A, SLC35B1, INO80, SRSF6, HS6ST1, MRPL9, COA3, PDE12, NFYB, PDCD7, RTN2, HMGB1, INTS15, MRPL24, SAP130,
RPL41, KANSL2, PLGLB2, COQ5, GATB, DOLK, OVCA2, OR7D4, COX6B1, RTRAF, NUP153, NOL11, C1QTNF4, ZNHIT6, SCAF1, GTF2H2, H2AC13, WDR25, GPI, RBM5, NCAPH, NDUFAF4, TPP2, PGAM1, RABIF,
LIN54, H2BC13, PSMD12, DHODH, GCN1, UBA52, OR2T29, PPM1E, SDC1, ANKRD11, FRG2, SNRNP48, KCNC3, TRPM7, SRP19, MRPL30, HMGCS1, CYP4F11, WHAMM, NUFIP1, ACSL3, ARL4D, SLC7A5, SDHAF1, SIGLEC14,
COASY, SRRM2, NKAPD1, TAF4, METAP2, RNF115, ECHS1, GTPBP1, OR7G2, ICE1, RTKN, NDUFC1, MICOS13, OR2T5, USP17L5, UBXN4, FBLIM1, MRPL19, ANKRD18A, COPS2, TMEM130, RAC3, SOX10, TRUB2, ACTR1B,
GYS1, FANCF, LTB4R2, RPL29, OPA1, CCDC107, OR11H1, ASB4, SEC61B, ZNG1E, HOMER3, AIMP2, DPH2, BHLHA15, RNASEH2A, CLDN7, VPS45, DRD5, NARS2, TUBA1B, ARMC6, CCDC144A, KRT10, NELFCD, NELFE,
UBE2Z, DDX6, MTMR3, COX15, SRPRA, GTF2F1, ADNP, GTF3C3, ESRRA, MTERF3, OR1J1, ZFP90, TP53RK, PCIF1, BCAR1, DDX21, PTDSS1, KGD4, CWC27, PPRC1, NDUFAF5, ECSIT, UBQLN4, RAD1, GEMIN2,
CENPX, TAF6L, ASH2L, PTPN11, UTP25, CCDC137, CIT, DPPA5, NSL1, CCDC12, FBXL18, TEPSIN, NDUFV1, PCYT1A, FIMP1, DDX46, NFKBIB, SGCE, CFD, HERC2, PIK3R4, SKP1, RBX1, C16orf86, AGFG2,
DACT3, MSRB1, UNC45A, TFDP1, CCDC51, KXD1, MOG, MTERF4, POTEJ, E2F6, NAGLU, CACNB3, APOC1, EDC4, EIF5B, OR5K2, RANBP1, ZMYND8, UTP6, SYNCRIP, PSMD8, WBP1, NPM1, CEP135, OR2T3,
HAUS3, YPEL3, ETFB, USF2, STRN4, SBK1, ATP5PD, LENG1, MYG1, CBX1, LSM10, GPAT2, EIF1, ELMOD3, C19orf53, NDUFB5, PGLS, WRAP53, TMEM97, KMT2D, UBAP1, CA5A, BCL2L2, RPS19BP1, PLPPR5,
FUS, PTBP1, TFRC, CADM4, GOLGA6L6, OR1D2, MRPL37, DERL2, OR4K1, UCN, MCM10, EPOP, GTF2IRD2, SOX15, DLST, NIPBL, RNF14, H2AC4, DLX5, LURAP1, HIGD2A, DPY19L2, CEP85, IFT70A, OR7A10,
CLK2, COX16, SYPL2, RANBP2, DGKZ, SKP2, SEC62, EPS8L3, BRPF1, BAP1, ZNF253, POGZ, EMC4, ESPN, LINC02875, MED25, YPEL1, TULP1, SYT1, COX4I1, COX6A1, VKORC1L1, KCNC1, ATOSB, MRPS17,
MED15, EGLN2, GAR1, KRT8, MGAT1, TRMT61A, ADAT3, SDAD1, HOXC10, ZFP1, RSRC2, SCD, RBM15, GMPS, AGAP5, PHF23, TPST1, TADA2A, KIF14, SSB, SPATA13, UBA5

Cells: SNU-398 (Hepatoma Cell Line)
Setup: Timecourse, 21 Days
Phenotype: cell proliferation
